Set: GSE80098,GSE80366 0 V 2 PROGESTERONE HUMAN
Species: Homo sapiens
Database: Enrichr library RummaGEO DrugPerturbations 2025
Study: GSE80098, GSE80366
Set type: genes differentially expressed after treatment with a drug or compound
Resource: https://rummageo.com/

Down-regulated or lower (6):
- CCT5 (chaperonin containing TCP1 subunit 5)
- HNRNPAB (heterogeneous nuclear ribonucleoprotein A/B)
- NOLC1 (nucleolar and coiled-body phosphoprotein 1)
- SLC20A1 (solute carrier family 20 member 1)
- STC2 (stanniocalcin 2)
- THBS1 (thrombospondin 1)
